romidepsin
Homo sapiens, Harmonizome dataset LINCS L1000 CMAP Chemical Perturbation Consensus Signatures

Set type: small molecule perturbation
Association: gene-small molecule associations by differential expression of gene following small molecule perturbation
Measurement: gene expression by L1000 assay

Increased expression (1):
- ALDOC (aldolase, fructose-bisphosphate C)
